CPC006 SNUC4 6H-ro 28-1675 ?-160.0
Homo sapiens, Enrichr library LINCS L1000 Chem Pert

Set type: genes differentially expressed after treatment with a drug or compound
Resource: https://clue.io/

Up-regulated or higher (79):
ABHD2 ACAA2 ADH5 ADRA2A ADRB3 AKAP8 ALDH7A1 AOX1 APOOL ARG2 ASS1 ATG9A ATP1A1 ATP2B1 BMP3 CA14 CALCRL CALM1 CBLL1 CCDC33 CCDC40 CD209 CD80 CDH3 CDHR1
CDK5R1 CEP76 CEP85 CHRNA9 CLCNKB COX7C CPA2 CREB3L1 DCP1A DLX2 ELK1 ERC2-IT1 ERLIN1 FBXO9 FOXF1 FTSJ1 FUT9 GARRE1 GLI2 GM2A GRM5 HDC HTT IFNA2 IL22RA1
ITIH3 KIF5C KLHDC8A LSM14A MARS1 NOS3 NRL OGFRL1 PCLAF PKP3 PPARG PRKAG2 RFC2 RIPOR1 TCERG1 TERF2IP TFDP1 TMEM97 TRIM13 UBE3C UBQLN2 VAPB XPNPEP2 ZKSCAN5 ZNF783
ZNF79 ZNF821 ZNHIT2 ZNHIT6

Down-regulated or lower (66):
- RETREG2 (reticulophagy regulator family member 2)
- TRAPPC13 (trafficking protein particle complex subunit 13)
- IFT81 (intraflagellar transport 81)
- PPIG (peptidylprolyl isomerase G)
- CYP3A43 (cytochrome P450 family 3 subfamily A member 43)
- SOD2 (superoxide dismutase 2)
- L1CAM (L1 cell adhesion molecule)
- CD86 (CD86 molecule)
- CARD9 (caspase recruitment domain family member 9)
- PPP2R5D (protein phosphatase 2 regulatory subunit B'delta)
- AURKA (aurora kinase A)
- CNPPD1 (cyclin Pas1/PHO80 domain containing 1)
- ALPG (alkaline phosphatase, germ cell)
- BSPRY (B-box and SPRY domain containing)
- ESRP2 (epithelial splicing regulatory protein 2)
- NOLC1 (nucleolar and coiled-body phosphoprotein 1)
- SOX4 (SRY-box transcription factor 4)
- TIMM9 (translocase of inner mitochondrial membrane 9)
- CDK2 (cyclin dependent kinase 2)
- SIRT3 (sirtuin 3)
- ATP5PF (ATP synthase peripheral stalk subunit F6)
- RPL39L (ribosomal protein L39 like)
- PAPPA2 (pappalysin 2)
- AHNAK (AHNAK nucleoprotein)
- CACNA1I (calcium voltage-gated channel subunit alpha1 I)
- ANKRD36BP2 (ankyrin repeat domain 36B pseudogene 2)
- BEND5 (BEN domain containing 5)
- CRISP3 (cysteine rich secretory protein 3)
- CTSD (cathepsin D)
- LOC100508797
- EFNB2 (ephrin B2)
- CAPN1 (calpain 1)
- MLN (motilin)
- PKLR (pyruvate kinase L/R)
- PHGDH (phosphoglycerate dehydrogenase)
- FCER1G (Fc epsilon receptor Ig)
- BAIAP3 (BAI1 associated protein 3)
- AOX1 (aldehyde oxidase 1)
- NTRK2 (neurotrophic receptor tyrosine kinase 2)
- COPZ1 (coat protein complex I subunit zeta 1)
- CRK (CRK proto-oncogene, adaptor protein)
- COPB2 (coat protein complex I subunit beta 2)
- TBC1D31 (TBC1 domain family member 31)
- DICER1 (dicer 1, ribonuclease III)
- AFF1 (ALF transcription elongation factor 1)
- INPP1 (inositol polyphosphate-1-phosphatase)
- CLEC16A (C-type lectin domain containing 16A)
- AGPAT5 (1-acylglycerol-3-phosphate O-acyltransferase 5)
- PPP1R14B (protein phosphatase 1 regulatory inhibitor subunit 14B)
- GSDME (gasdermin E)
- XK (X-linked Kx blood group antigen, Kell and VPS13A binding protein)
- RECK (reversion inducing cysteine rich protein with kazal motifs)
- ELAC2 (elaC ribonuclease Z 2)
- ABCE1 (ATP binding cassette subfamily E member 1)
- ZNF586 (zinc finger protein 586)
- CD8A (CD8 subunit alpha)
- CNOT8 (CCR4-NOT transcription complex subunit 8)
- GNAS (GNAS complex locus)
- IGFBP1 (insulin like growth factor binding protein 1)
- IPO7 (importin 7)
- CLN5 (CLN5 lysosomal BMP synthase)
- CYP1A1 (cytochrome P450 family 1 subfamily A member 1)
- ANKRA2 (ankyrin repeat family A member 2)
- DFFB (DNA fragmentation factor subunit beta)
- CORO1A (coronin 1A)
- HOXD10 (homeobox D10)
